Set: BRD-K90999434_-666_A375_6.0_h_10.0_um
Species: Homo sapiens
Database: Harmonizome dataset LINCS L1000 CMAP Signatures of Differentially Expressed Genes for Small Molecules
Set type: small molecule perturbation
Association: gene-small molecule associations by differential expression of gene following small molecule perturbation
Measurement: gene expression by L1000 assay

Increased expression (7):
APOD TFPI IL32 ASNS PNKP CD55 INSIG1

Decreased expression (4):
ADD3, CHEK2, NDN, PPIF
